# GSE226316_6_v_2_tead2_mouse

Organism: Mus musculus (genes given as human orthologs)
Source: Harmonizome dataset RummaGEO Gene Perturbation Signatures
Set type: gene perturbation
Association: gene-gene perturbation associations by differential expression of genes across RNA-seq samples from NCBI GEO
Measurement: gene expression by RNA-seq

2i rnaseq strain c57bl/6 culture method wildtype e14 cells vs 2i ko tead2 rnaseq strain c57bl/6 culture method knockout e14 cells (RummaGEO, )

Increased expression (556):
PCED1B, LONRF1, ENKD1, EPS15L1, ADGRE5, CDIN1, ERMP1, CALU, COL9A2, ITGA3, RHOBTB3, MRPS31, HPF1, C5orf15, AARD, CEMIP, RAD23A, RTN4, PRDX5, PEF1, ELAPOR2, ANKRD45, CNN3, LRRC75A, STEAP2,
SC5D, TECR, MMP15, AQP3, VPS37A, POLI, TAF2, ADM2, CSGALNACT2, SCPEP1, PEA15, ZNF385A, WDTC1, ALAS1, GPX7, MVD, KAT7, POU6F1, BTRC, CARMIL1, ACIN1, TBC1D31, DNM2, SETBP1, HOXA7,
GRB10, ACAN, EZHIP, PRC1, GOT2, WWP2, TMEFF1, SMIM3, NCF2, ATP6V1A, NOP14, SSU72, UBXN2A, UFSP2, FKBP8, ANLN, FGD1, STEAP1, COL2A1, VBP1, GIPC1, MINPP1, IRF5, PMEPA1, SPC25,
TAMALIN, PPP2CB, KIAA0930, NUP133, PPHLN1, BBS2, RNF128, MPDZ, CAPNS1, ZNF414, VPS4A, GCA, TMEM184B, HNRNPAB, INSYN1, TBC1D5, SH3GLB1, FDPS, PLA2G6, ASAH1, TGM2, TCF15, SMIM19, MAN2A1, BAG3,
AARS1, HSBP1, OBSL1, KARS1, GATA6, USP10, CSAD, AP3M2, TOB2, PHOSPHO1, TLL1, AKR1E2, N4BP1, GALNT7, LMO4, MAEL, TMED4, CD55, YWHAQ, UBQLN1, TWF1, HSP90AB1, MTMR7, SBF1, FZD6,
MCRS1, HOXA10, RRP7A, HMGXB4, TAF3, RTL6, NR4A1, GRM2, SQLE, TIE1, PLCD1, FBLN5, ACTG1, DNAJA2, CYC1, ATAD2B, NFE2L2, SLC38A4, FAM131C, CTH, ZSCAN2, ANAPC10, LTBP1, POLD2, STK39,
CGNL1, MALL, PPP1R9A, HNF1B, TIMP2, SMAP2, PHYH, POLR2C, NPNT, DLAT, CNOT7, SS18, ANXA2, ARC, MYRF, OXNAD1, TMEM135, CCDC88B, PAK2, ELMOD2, NPTXR, HSP90AA1, GSDMD, NUDT4, HIVEP2,
TROAP, PHF21B, SRI, XPNPEP3, SLC37A2, ZNF423, SH3BP1, FBP1, TMEM229B, HEG1, LETMD1, A4GALT, TSC22D4, PROS1, WASHC5, RAB3IP, PICK1, PTPRZ1, GNAL, CAPN2, CFL2, CHN1, OTUD6A, GNAS, CAMK2A,
ATP2A2, S100A16, C16orf89, SLC28A1, TOB1, CBY1, CATSPERZ, ZMIZ1, RNF13, MINDY1, SLC43A3, TRIM26, CHRNA4, FARSA, SMAD1, PTP4A2, ZDHHC23, IQGAP3, EPB41L1, SHISA7, UGCG, NQO2, MREG, NECAB2, ZDHHC18,
DEK, TTLL1, PSD4, CFAP20DC, RHOA, WWC2, CBX4, DEPTOR, CMIP, CNOT6L, ZIC5, PRR13, LRRC8C, PRKACA, ITGB3, AAAS, SLC43A1, PPDPF, ANPEP, PARM1, ZBTB7C, ORAI1, DSE, TCOF1, GNPAT,
GTF2E2, GALNT6, ACOT9, EZR, KRT20, MFGE8, HSD17B7, PDPN, CPSF1, IGF2, UPF3A, FAM120A, ZFHX2, IRAK1BP1, GTPBP1, BRF2, CYP51A1, SIX1, ACP6, CSRNP2, MESD, LXN, ST13, CENPT, IER5L,
SIAH2, PCBP2, C3orf70, ZMYM3, ME2, ITGB7, BEND7, SLC48A1, MBTPS1, ADAM9, CSNK2A2, LIN28B, COG4, FAM120C, STX7, YIF1B, PORCN, DKKL1, SRRM1, MYO1B, PDLIM7, GKAP1, INA, PNPLA3, OCLN,
CBX5, PRTG, RFK, ZNF362, MOK, SAP30, BAK1, URI1, CLDND1, HBEGF, ARHGDIG, BRSK1, EPOP, PTK2, RTN4RL1, CUL2, FIP1L1, OSBPL8, SPRED2, SCOC, MPC1, INPP5A, ZNF740, WIPF1, HOXD4,
TXNL4A, HAUS1, RCAN3, DAZAP2, LRRFIP1, TMEM65, MYADM, ATP6V0E2, SREBF2, PARD3, NQO1, TOP1, ACTN3, ATP2B2, TMEM181, HSDL1, BIN1, PTPN2, DAAM1, CACYBP, HAX1, FUBP1, GAB1, CLN8, ARL4D,
ELF3, MOV10L1, CAPN3, TMEM59, CCPG1, ST3GAL2, FCGRT, IRF2BPL, UBE2J1, CDC16, BRD7, ZDHHC7, RRAS2, MBNL1, VDAC3, FDFT1, FXYD1, GATAD2A, SLC35D1, LARP4, FAM184A, JOSD1, SORL1, RACGAP1, ZCCHC3,
TMEM231, BOC, YBX3, DUSP9, EVA1A, FTHL17, SLAIN2, TWIST1, ADAMTS10, DOCK2, GGA1, GPT2, MLLT3, LONRF3, CTNNA1, TTLL3, SEMA3C, IER2, ITGA5, RPAP3, TUBA1C, MSX2, DLK1, ECT2, TADA3,
TSNAX, ARL2BP, SCAF11, CFAP92, MSMO1, TMEM165, EIF3L, LRRC8B, NAF1, SLC25A17, CENPU, HAPLN3, NFAM1, LRCH4, LAT, ALS2, ACO2, STEAP3, ENPP4, ING2, SLC7A8, CPNE2, SPARC, ENDOD1, CNKSR2,
VRK2, CALCOCO1, NCAPH2, BASP1, DPP4, FOLR1, YJU2B, PCID2, ECI1, PTPMT1, SAMM50, ELOVL1, PTER, SMARCA5, SOX3, SEPTIN3, AP2A2, CD37, TMEM170A, DEGS1, RBM20, HOXA1, RARG, CSNK1E, GET3,
ATP6V1B2, NPR1, ANKRD44, TCF20, EHD1, AK7, ITFG1, UBE2S, AURKC, MYH13, RRM2, PRKAG1, NOX4, ECPAS, ATP1B2, HAP1, TRIM8, CCDC160, TMEM106C, TUBB, TUBG1, CAMK1, APOB, SOBP, SHISA8,
NPL, ZNF827, DES, HSD17B4, ASH2L, HOMER2, LASP1, KCNJ12, ILK, TMEM120B, MMP2, ZFPM1, CCDC34, ZNRF1, ZBTB10, CALD1, HNRNPH3, BTBD10, NUP93, PEG10, XRCC6, BAG1, SCRIB, DERL1, ALPL,
ELOVL6, NEIL3, SNX7, TERF2, KCNK1, DPPA2, ZNF800, MEGF11, LBX1, PAWR, RB1, JMJD8, SLC6A16, SMYD5, GOLGA7, PLEKHM2, HDGFL3, ERICH1, RARB, TMEM106A, RAP1B, PRRX2, PECAM1, PLEKHA6, BABAM2,
AGPAT5, UBAP2, SMYD4, POGLUT2, GALNT2, PRPF40B, HMGN5, JAK1, HSF1, CNNM2, INTS10, ZDHHC2, DESI1, C8orf76, ATP1B3, CX3CL1, MPV17L2, BCAR1, B4GALT4, FAM149A, ITGB1, PHKB, ARFGEF3, CAB39L, PUF60,
PELI1, HAGH, ITGB5, SGMS2, PINX1, GYS1

Decreased expression (390):
ABCA1, ABCC2, ABLIM1, ACAP3, ACO1, ACP2, ACSS1, ADA, ADGRL1, ADH5, AEN, AGO1, AHNAK, AKAP19, ALDH1L1, ALDH7A1, ALDH9A1, ALKBH5, ANKRD16, ANKS1A, ARFIP2, ARHGAP17, ARHGAP45, ARHGEF25, ARID5B,
ARL5B, ASAP3, ASXL1, ATL2, ATP2C1, ATP8B2, AXIN2, AXL, B3GALNT2, B3GNT9, B4GALNT4, B4GALT6, BACE1, BDH1, BLCAP, BPNT1, C6orf15, CACNA1C, CALB2, CALM2, CAMKK2, CAMKV, CANX, CATIP, CBL,
CBS, CC2D1B, CCBE1, CCDC141, CCDC85C, CCDC93, CCHCR1, CCNJL, CDC14B, CDC42EP2, CDS2, CDYL, CEBPZ, CELF1, CELSR3, CHMP3, CHST8, CLCN6, CLDN15, CLGN, CLMN, CLSTN1, CNN2, COL18A1, CORO6,
COX7A2L, CPLANE1, CPSF4L, CRAMP1, CRK, CROCC, CRTAC1, CSNK2A1, CTCFL, CTDSP2, CYP2W1, DDAH2, DFFB, DHX57, DKK3, DNAH8, DPP7, DPY19L3, DPYS, DUSP11, DUSP6, EIF2AK2, ELK3, ELK4, ELMO1,
ELMOD3, ELP2, EML4, ENTPD6, EPHA4, EPHX2, EXOC1, FAM168B, FEZ2, FGF10, FHIP2B, FHL3, FKBP15, FLCN, FLNA, FLYWCH1, FNIP2, FOXN2, FRMD4B, FSCN2, FUT9, FXYD6, FZD10, GABPB2, GALK2,
GATAD2B, GGCX, GIGYF1, GIT2, GLDC, GLIS3, GLOD5, GNA13, GNG2, GNL3, GPC3, GRIK3, GRIN1, HEATR5B, HELB, HERC2, HEXA, HK2, HMCES, HMGB3, HNRNPLL, IARS2, IFFO2, IFNGR2, IFT140,
IGSF23, IGSF9B, IL17RD, IL6ST, IMMT, IMPA2, INAVA, IP6K1, ISG20L2, ISLR2, ISYNA1, ITFG2, ITPKA, JADE2, JAG1, KALRN, KANK1, KAT14, KCNC3, KCNH3, KCNH8, KCNS3, KDM4B, KIAA1217, KIF5A,
LAMA1, LEFTY2, LIFR, LIMD1, LIN28A, LLGL1, LNPEP, LRPPRC, LRRC26, LY75, LYSET, MAD2L1, MAP3K1, MAP4K3, MAP7D3, MATCAP1, MCAM, MCCC1, MDM4, MDN1, METTL4, MEX3D, MGAT5, MISP, MKKS,
MRM1, MSH2, MSH6, MYCL, MYSM1, NAA20, NAPEPLD, NFX1, NGLY1, NNT, NOTUM, NOVA2, NRG4, NTRK3, NXPH3, OGA, OR4E2, OSM, OXCT1, PADI2, PALD1, PAQR8, PAXIP1, PCK1, PCNX3,
PDXK, PDZRN3, PDZRN4, PFAS, PFKFB2, PFKL, PGAP6, PHAF1, PHF3, PIGF, PIK3CD, PKM, PLCXD1, PLIN4, PLXNB1, PNMA2, POFUT3, POLR1A, POLR3E, PPFIA4, PPM1B, PPM1F, PPP1R10, PPP1R15B, PPP1R21,
PRDM1, PRKD3, PRLR, PRODH, PRRC1, PTAR1, PTBP3, PTCD3, PTDSS2, PTGES3, PTGR3, PTK7, QARS1, RAB11FIP5, RAB24, RAB34, RABGGTB, RACK1, RANBP3, RANGRF, RASGRP2, RETSAT, RFX2, RGMA, RIC3,
RIMKLB, RMND1, RMND5A, RNF34, RPIA, RPL11, RPS5, RUFY2, SAE1, SBNO1, SDE2, SEMA6B, SFT2D1, SLC12A5, SLC17A9, SLC22A5, SLC23A2, SLC25A23, SLC25A36, SLC26A1, SLC26A5, SLC29A2, SLC30A2, SLC35F6, SLC39A7,
SLC6A19, SLC6A6, SLC9A8, SLCO4C1, SLCO5A1, SMAD3, SMAD9, SMARCAD1, SNRNP200, SPNS1, SPRED3, SPRING1, SPRY2, SRBD1, SRSF11, SRSF3, SRSF7, SSH1, ST3GAL4, ST8SIA1, STAR, STK17B, STK38, STRN, SUCLG1,
SULF1, SULT6B1, SUV39H2, SVIL, SYNE2, SYNGAP1, SYNGR1, SYPL1, TARDBP, TBC1D13, TBC1D14, TERT, TEX15, TFCP2L1, TFE3, TFPI, TGFBR2, THADA, THUMPD2, TIMM29, TM9SF3, TMEM144, TMEM151B, TMEM63A, TNFRSF19,
TNRC6C, TNS3, TOPBP1, TRH, TRIM2, TRIM63, TRIM71, TRPM1, TRRAP, TTC28, TTYH1, TUBB3, TYRO3, UBAC2, UBN2, UBR5, ULK1, UNC13B, UPP1, USP28, VANGL2, VCAN, VIM, VPS11, VPS13C,
VPS26A, VPS50, WDFY3, WDR4, YDJC, YOD1, ZFP36L1, ZFP36L2, ZFYVE21, ZNF354C, ZNF408, ZNF445, ZNF451, ZNF507, ZRANB2

Study: GSE226316
Link: https://rummageo.com/term-search?q=GSE226316
